CDK2 (DataSet_03_044)
Homo sapiens, KnockTF

Method: differential expression after knockdown or knockout of a transcription factor or cofactor; direction is not given

Most changed genes, in the source's order (500):
FOXI1, RAI14, H3C2, EGR2, AGR3, IFI6, PSENEN, COXFA4L3, APOD, NELL2, FZD7, CENPE, TFF3, CDK2, KCNE4, GABBR2, TLE2, FREM2, MAP4K3, TUBB2A, CXCR4, PUS7, TNFRSF21, SMAD7, PCDHB14,
SCIN, KLF10, H3C8, FGF13, RRAGD, LYPD6B, GHR, SLC6A9, PRKAR2B, BST2, TRIM16, HES4, LAMC1, RFX7, P2RX5, CLIC3, NFKBIZ, ASCL1, PIGW, MAP7D1, LOC257396, POLR1G, H1-2, ACSL1, KIF18A,
PLEKHH1, GPR158, TMEM87B, ZYX, UBE2S, DNAJB6, LRP8, PFKFB3, ASAP2, NDRG4, STT3A, CALCR, TOX2, PTTG1, ARL15, HPDL, KRT6A, SLC16A2, FAAH2, STEAP3, MSMB, WIPI1, DLGAP5, NAP1L2, NFE2L3,
ID1, MAN1A1, GPR87, LAMB1, MNS1, IFI44, H2AC14, HINT3, KDM1B, KLK11, FRK, ATP6V0A4, ABHD15, RPS6KA3, NUMB, CDC45, SOX2, NKAIN1, SLC6A8, GEMIN5, DIO1, CRISP3, GYS1, PBK, SNORA72,
GKN2, GNPDA1, ZNF468, BMPR2, PROCR, ADRA2A, H4C5, C5, PIK3C2B, EIF5A, RHOBTB1, ZNF260, PDPK1, ATP2B4, PPP4C, UBE2C, KIF2C, DISP2, RLN2, H2BC17, H2BC11, PSMB8, ARPC4, ABCG1, TPST2,
MICALL1, RAMP3, ZIC2, WNT2B, KIF22, OTUD6B, CFAP119, TAF1D, H2BC9, CPLX1, ERC2, H2BC6, CCDC85A, CDK4, ZNF738, ABCA12, AMPD2, SERTAD3, FANCI, SLC25A43, CRLF3, SULF1, PPP1R13L, RPL39L, RHOQ,
FHL2, CAV1, CDK18, NCKAP5, PCDHB16, TRMT112, SPATA31G1, RNF149, NDC80, PRRG1, CCNJ, RRS1, IRS1, MANEAL, CRTC3, NPY1R, SERP1, PAQR6, ZXDA, IL20, ZNF805, MAD2L2, TROAP, PRSS16, SEMA5A,
CYP1A1, E2F5, ELF4, TRIM23, UAP1L1, LYSMD2, IGSF1, SHISA2, RASL10A, RBM3, ISLR2, ARMCX2, ADHFE1, APOBEC2, RFXAP, FRAT1, BIRC5, CENPA, KBTBD6, H2AC17, TMEM106C, RNF166, CHCHD10, CDC25C, ATP1B1,
ARRDC4, H2AC8, AKR1C3, ARRDC3, FAIM, SECTM1, FBXL9P, CHRM4, RASGRP1, SLK, DEPDC1, SRSF6, PSMC3, MAST1, NUBPL, RRP15, EML1, RIT1, NEK2, ELOVL2, TPRA1, FZD2, HSPB8, GPAT3, HEATR4,
TTK, UBE2T, SIGLEC15, KLK6, GPRASP3, SDK1, EFR3A, S100A1, CKAP2L, PLEC, MUCL1, ASAP1, DNAJC5G, SLC25A18, SLC39A7, RPS6KC1, NUFIP1, PCDHGA4, DNM1, GRB7, PRDM12, HIPK1, CNOT12, NALF2, KLHL5,
TTC7B, F2RL1, CST8, CASKIN2, MAP3K12, XK, ARHGAP36, DHRS11, ALOX12B, ZNF879, ABCB10, SPAST, RPS6KB2, PPRC1, GORAB, ITGA2, SLITRK6, GJA8, AURKB, OR7A10, TP53INP2, CS, PNPO, ACVR1, ELAPOR1,
NPNT, HPS5, MATN3, ERBB4, SCML1, PAM, DHPS, PPM1E, PGLYRP2, YPEL3, CCNJL, SRL, CRISPLD1, CDK1, MYPOP, CCNYL1, NUSAP1, CRY1, SGPP2, DDB2, ANKRD33B, SYN3, NDRG3, NIP7, FHOD1,
HMMR, ZNRF3, HPS3, LENG1, MCOLN2, L1CAM, KNL1, MOGAT2, CCDC86, SGO2, TFF1, RAP1GAP2, ISL2, PAK2, LOC100130331, SLC4A3, ASPM, CKS1B, MFSD6, KIF20A, CELSR3, LPIN2, RER1, SCMH1, ABAT,
SLC35F2, H4C8, PRMT3, PRKCD, MID1IP1, KIFC1, C12orf60, MARK2, CKS2, TOMM40L, MAP3K14, GADD45A, PHGDH, AGT, CENPH, POP1, ZYG11B, ATP2C1, DYNLL2, PAPSS2, CENPM, SCNN1B, UBE2D1, CPSF2, CBLL1,
GFPT1, BACE2, FICD, SH3BGRL2, OR2B2, ACOT7, RPS11, FOS, NAGK, CENPW, PDZD8, UXS1, CEBPE, TRMT6, DUOX2, MGC16275, CFL2, PRAG1, NAP1L1, PRKX, TMEM187, MAN2A1, KDM2B, TK1, PKP1,
PPID, ZCCHC9, OR5E1P, HAMP, LDHAL6A, TMEM150C, KLHDC3, HECTD3, PKD2, BSG, POMZP3, DDX55, LRP11, SNRPD3, PTGR2, IDI2-AS1, TRIM47, ANLN, FAM110C, FLVCR1, COL3A1, AKR1C1, FAM184B, IPO4, DDIT4,
ANXA3, TSPYL5, OPN1SW, RBM12, CYP4F11, SOCS5, MT1X, NAF1, MEN1, KLHDC7B, TGFBI, CDCA3, DCXR, POLR1A, MICB, ZNF616, ATP6V1G2, PPIB, VAMP5, KCNH8, ZBTB9, CREB3L4, MTA2, SIL1, F9,
ITGB3BP, TMEM39B, POU4F3, KIF15, TIGD1, BAX, AKR1A1, PIK3R3, MAP3K21, SASH1, RFK, PUS1, CHADL, ELK3, MATR3, MAGEE1, MAP3K9, CAB39L, TMTC1, PRR11, CCDC38, CA2, WDR43, KIF16B, CPOX,
A1BG, ADGRL1, NEIL3, AMD1, DMKN, TMEM59L, INPP4B, CBX5, PPP1R15B, FOXA1, RASL11A, WASF3, NAT1, DPM2, LRBA, MAP4K4, SON, SMC2, EME1, CRYBB2, UBP1, CD320, TMEM64, FXYD5, CLPTM1,
SKIL, FAM193A, PRDX5, SYNGR3, RAI2, RAD54L, IL17D, KRT76, ILF2, HS2ST1, PRMT7, HERC2, ZC3H18, ZNF318, RBM39, TMEM52, AGR2, OPN3, RAVER1, BEND3, FANCF, C4orf46, GSDMD, BAZ1A, MT2A
